Organism: Homo sapiens
Source: Enrichr library LINCS L1000 Chem Pert Consensus Sigs
Set type: genes differentially expressed after treatment with a drug or compound
Resource: https://maayanlab.cloud/sigcom-lincs/#/Download

Up-regulated or higher (246):
ABCC4, ABCC5, ABHD2, ACTB, ADAMTS1, ADAMTS3, ADCY9, ADGRE5, ADGRG6, ADGRL2, ALCAM, ALDH1A2, AMOTL2, ANKRD10, APOD, AREG, ATF3, ATP2B1, ATP2B4, BHLHE40, BIRC2, BIRC3, BTG2, CAP2, CARMIL1,
CASP2, CCL2, CCL20, CCN1, CCNB1, CCND1, CD69, CD83, CEBPD, CEMIP, CFI, CHRNA1, CITED2, CKB, COBLL1, COL9A2, COQ8A, CREB5, CRIP2, CSRP1, CXCL1, CXCL2, CXCL3, CXCL6, CXCL8,
CYP1A1, CYP1B1, DAXX, DES, DNAJC15, DNM1L, DOK5, DSP, DUSP1, DUSP2, DUSP6, E2F5, ECI2, EDN1, EGR1, EGR2, EGR3, EMP1, EMP2, EMX2, EPHA2, EPN2, ERBB4, FAM171A1, FGF13,
FGFBP1, FLRT3, FOLR1, FOS, FOSB, FOSL1, FXYD2, GATA6, GEM, GLO1, GMPR, GPR183, GREB1, HDAC9, HMG20B, HOMER1, HS3ST1, HSPB8, HYAL1, ICAM1, IER2, IER3, IGFBP2, IL13RA2, IL1R1,
IL32, IL6, IMPA2, IRF8, IRX5, ISOC1, ITPKB, JAK2, JUN, JUNB, KAT2B, KLF10, KLF2, KLF4, KLF6, KRAS, LAMP3, LIF, LMCD1, LMO3, LPCAT1, LPL, LPXN, LTB, MAMLD1,
MAOB, MAP3K8, MATN2, MCL1, MDFIC, MELK, MGP, MMP1, MMP3, MOXD1, MSLN, MT1E, MT1M, MYBL1, NDP, NDRG1, NDRG2, NECTIN3, NEDD9, NFIB, NFIL3, NFKBIA, NKX3-1, NLGN1, NOTCH2NLA,
NPIPB3, NR4A1, NR4A2, NRN1, NT5E, NXN, ODC1, OSBPL10, OSR2, OTULINL, P3H2, PAM, PCCA, PCP4, PDE4B, PEG10, PFKFB3, PHLDA1, PHLDA2, PI3, PKP2, PLAUR, PMAIP1, PNMA2, PNOC,
PPP1R13B, PPP2R3A, PRAME, PRP4K, PRSS21, PRSS8, PTGIS, PTGS2, PTX3, RAMP1, RCAN1, REL, RGCC, RGS1, RGS2, RHBDF1, RHOB, RND3, RRAS2, S100A10, SAMD4A, SEL1L3, SELE, SELENBP1, SELL,
SEMA3C, SERPINA3, SERPINA5, SERPINB2, SHB, SIK1, SLC15A2, SLC16A6, SLC27A3, SLC2A6, SLC75A1, SOX17, SPON1, SPON2, ST18, STC1, SVIL, TACSTD2, TBC1D9, TFPI2, TGFBR3, THBD, TIMM17A, TIMM17B, TMEM158,
TMSB15A, TNF, TNFAIP2, TNFAIP3, TNFAIP6, TNFAIP8, TNFRSF1B, TNIP1, TRIB1, TRPS1, TUBB2A, TYRP1, UFD1, WFDC2, WT1, WWTR1, YAP1, ZFP36, ZFPM2, ZFYVE21, ZIC1

Down-regulated or lower (245):
AACS, ACP6, ADAMDEC1, ADGRG1, ADGRG2, AFP, AKR1A1, AKR1B10, AKR1C3, ALDH3B2, APLP1, APOC1, APOC2, ARMCX3, ARMCX6, ASNS, ATP9A, ATRN, BBOF1, BSG, BTBD3, C1QA, C1QB, CA2, CAMK2N1,
CCND2, CCNL2, CCP110, CD163, CD40, CD48, CD52, CD53, CDC25B, CDK17, CDS2, CFH, CHN2, CHP2, CHPT1, CHST1, CILP, CLC, CLCA2, CLDN7, CLEC11A, COL6A3, CPB1, CREG1, CYBB,
DAPK1, DDRGK1, DEPTOR, DHRS11, DHRS2, DNAJB1, DNAJC12, DNMT3B, DPP8, DZANK1, ELP1, FBLN1, FBXO21, FCGBP, FDXR, FERMT1, FGF1, FGG, FKBP11, FOXN3, FXYD5, FZD7, GABRE, GALC, GALNT3,
GCLM, GJA1, GLG1, GMFG, GNA11, GPC3, GPX2, GPX3, GPX4, GREM1, HACD3, HERC6, HLA-C, HLA-DMB, HLA-E, HLA-F, HLTF, HMGCS2, HNRNPH2, HOPX, HOXA5, HSD17B2, HSPA6, HSPH1, HTATIP2,
IFI44L, IFIT1, IGF2BP3, IGFBP4, IQGAP2, ISG15, ITGA6, ITM2A, JAM3, JCHAIN, KCNJ2, KCNK12, KDELR1, KIAA0753, KIF16B, KLF13, KLHL9, KRT14, KRT15, KRT20, KRT23, KRT7, LAPTM5, LEPROTL1, LIAS,
LTA4H, LTF, LXN, LY75, LY96, LYPLA1, MAGEA3, MAGEA6, MAN1C1, MAN2A1, MARCKS, MKNK2, MMP9, MPO, MSMO1, MYB, NELL2, NGRN, NLRP2, NOL8, NOP56, NPL, NSFL1C, NTRK2, OAS1,
OGFOD3, OLFML2B, PANK2, PCK2, PCNA, PCSK5, PEBP1, PHKA2, PHYH, PIEZO2, PIK3IP1, PIP, PLAAT4, PLCB1, PLPP2, PLTP, PLVAP, PLXNC1, POU2AF1, PPFIBP2, PRG2, PRKACB, PRNP, PRSS3, PSMB8,
PSMD10, PTN, PTPRK, PTPRZ1, PURA, PWWP3A, PXDN, QPRT, RAB21, RCBTB1, RETSAT, RGS5, RNF24, RPS27L, RPS4Y1, RRAGD, RUNX3, S100A8, S100A9, SCARB2, SCD, SCGB2A2, SERPINE2, SESN1, SHC1,
SIDT2, SLC23A2, SLC26A3, SLC2A5, SNX5, SORL1, SPARCL1, SPINK1, SPINK2, SRC, STAB1, STK10, TBX3, TCF4, TGFB1I1, THY1, TKT, TMC5, TMEM106B, TMEM230, TMEM259, TMEM38B, TMX4, TNFRSF17, TNFRSF25,
TNS3, TRIM2, TSPAN13, TSPAN14, TXNDC15, UBR7, UGT2B28, UPF3B, UTP14A, VOPP1, WASHC4, WIPF1, XK, YTHDF1, ZBTB35, ZFHX4, ZMYND8, ZNF281, ZNF573, ZSCAN18

Set: GALR2 M617
